# Docetaxel (Trihydrate)_A549

Organism: Homo sapiens
Source: Harmonizome dataset Tahoe Therapeutics Tahoe 100M Perturbation Atlas
Set type: drug perturbation
Association: gene-drug perturbation associations by differential expression of gene following drug perturbation
Measurement: gene expression by RNA-seq

Docetaxel (Trihydrate) perturbation in A549 cell line (Tahoe Therapeutics)

Increased expression (100):
SAMD4A THSD4 NPM1 FLNA EIF3A HERC4 AHNAK2 DOCK5 PLEC SRRM2 EHBP1 HSP90AA1 MACF1 KCNMA1 HMGA2 DNAJC5 EFNA5 IGF1R MAML3 MDM2 DCBLD2 AUTS2 HNRNPU LMO7 FNIP1
EIF4B EGFR ARHGAP5 ZSWIM6 ITSN2 TUBB4B HNRNPA2B1 ASPH DST INTS6 CALM2 DAPK1 IGFBP3 TNS3 PPP1R15A PTPRM MYH9 HSPA8 ERC1 CAMTA1 ASCC3 HIVEP2 SLCO1B3-SLCO1B7 ZNF609 KLC1
EIF5 AATF CDH4 RPS3A USP53 DIDO1 FGFR1 RPH3AL ERN1 SFPQ ZFC3H1 SUPT5H GOLGA3 GOLGB1 EIF5B PNN AADAC IARS1 FBXO22 LIMCH1 EPC2 SETX CAVIN1 SMG1 EEF1A1
CDC42BPA FUS PMM2 FAT1 TTC17 NLK CD55 MPRIP PCMTD1 RASAL2 DRAP1 NAV3 HUWE1 KDM5C HIPK2 TTC28 ST6GAL2 VCP TAB3 TRPC1 RAD51B CHD9 UBAP2 GBE1 GOSR2

Decreased expression (100):
- GAPDH (glyceraldehyde-3-phosphate dehydrogenase)
- MT2A (metallothionein 2A)
- FTL (ferritin light chain)
- TMSB10 (thymosin beta 10)
- SERPINE1 (serpin family E member 1)
- VIM (vimentin)
- FTH1 (ferritin heavy chain 1)
- AKAP12 (A-kinase anchoring protein 12)
- ACTG1 (actin gamma 1)
- PDE4D (phosphodiesterase 4D)
- RPLP1 (ribosomal protein lateral stalk subunit P1)
- ARHGAP26 (Rho GTPase activating protein 26)
- RPS19 (ribosomal protein S19)
- PABPC1 (poly(A) binding protein cytoplasmic 1)
- MT1X (metallothionein 1X)
- LDHA (lactate dehydrogenase A)
- IGFBP4 (insulin like growth factor binding protein 4)
- NDRG1 (N-myc downstream regulated 1)
- FNDC3B (fibronectin type III domain containing 3B)
- ANXA2 (annexin A2)
- POTEF (POTE ankyrin domain family member F)
- ERO1A (endoplasmic reticulum oxidoreductase 1 alpha)
- STC1 (stanniocalcin 1)
- EIF1 (eukaryotic translation initiation factor 1)
- RPS6 (ribosomal protein S6)
- BASP1 (brain abundant membrane attached signal protein 1)
- CA12 (carbonic anhydrase 12)
- KRT81 (keratin 81)
- SLC25A37 (solute carrier family 25 member 37)
- KCTD9 (potassium channel tetramerization domain containing 9)
- RPL35A (ribosomal protein L35a)
- USP3 (ubiquitin specific peptidase 3)
- TBC1D8 (TBC1 domain family member 8)
- TKT (transketolase)
- PKM (pyruvate kinase M1/2)
- RPS16 (ribosomal protein S16)
- PGK1 (phosphoglycerate kinase 1)
- NAMPT (nicotinamide phosphoribosyltransferase)
- RPL7 (ribosomal protein L7)
- TOP2A (DNA topoisomerase II alpha)
- HSPD1 (heat shock protein family D (Hsp60) member 1)
- HMGA1 (high mobility group AT-hook 1)
- PFN1 (profilin 1)
- CYP24A1 (cytochrome P450 family 24 subfamily A member 1)
- FAM107B (family with sequence similarity 107 member B)
- RPS13 (ribosomal protein S13)
- GPRC5A (G protein-coupled receptor class C group 5 member A)
- LOC112694756 (uncharaterized LOC112694756)
- RPS24 (ribosomal protein S24)
- RTN4 (reticulon 4)
- RPLP0 (ribosomal protein lateral stalk subunit P0)
- PLOD2 (procollagen-lysine,2-oxoglutarate 5-dioxygenase 2)
- RPL19 (ribosomal protein L19)
- VDAC1 (voltage dependent anion channel 1)
- ITGB1 (integrin subunit beta 1)
- B2M (beta-2-microglobulin)
- RPS8 (ribosomal protein S8)
- TM4SF1 (transmembrane 4 L six family member 1)
- EPAS1 (endothelial PAS domain protein 1)
- COXFA4L3 (cytochrome c oxidase associated subunit FA4L3)
- S100A6 (S100 calcium binding protein A6)
- RPL28 (ribosomal protein L28)
- HELZ (helicase with zinc finger)
- STAT1 (signal transducer and activator of transcription 1)
- MYADM (myeloid associated differentiation marker)
- EGR1 (early growth response 1)
- RPS5 (ribosomal protein S5)
- DGKD (diacylglycerol kinase delta)
- WDR45B (WD repeat domain 45B)
- TPT1 (tumor protein, translationally-controlled 1)
- PDE8A (phosphodiesterase 8A)
- RPL23 (ribosomal protein L23)
- RBPJ (recombination signal binding protein for immunoglobulin kappa J region)
- EIF4A1 (eukaryotic translation initiation factor 4A1)
- S100A10 (S100 calcium binding protein A10)
- RPS29 (ribosomal protein S29)
- RPL12 (ribosomal protein L12)
- ECT2 (epithelial cell transforming 2)
- VEZT (vezatin, adherens junctions transmembrane protein)
- ANGPTL4 (angiopoietin like 4)
- SEPTIN7 (septin 7)
- PNRC1 (proline rich nuclear receptor coactivator 1)
- MARCKS (myristoylated alanine rich protein kinase C substrate)
- RPL8 (ribosomal protein L8)
- ADAM17 (ADAM metallopeptidase domain 17)
- SMAD3 (SMAD family member 3)
- RPS23 (ribosomal protein S23)
- EIF2AK2 (eukaryotic translation initiation factor 2 alpha kinase 2)
- AXL (AXL receptor tyrosine kinase)
- ARL5B (ARF like GTPase 5B)
- HIP1 (huntingtin interacting protein 1)
- ENO1 (enolase 1)
- LGR4 (leucine rich repeat containing G protein-coupled receptor 4)
- RACK1 (receptor for activated C kinase 1)
- NCOA7 (nuclear receptor coactivator 7)
- ACTN4 (actinin alpha 4)
- SPAG9 (sperm associated antigen 9)
- MAP3K2 (mitogen-activated protein kinase kinase kinase 2)
- RPL32 (ribosomal protein L32)
- PTBP3 (polypyrimidine tract binding protein 3)
